Organism: Homo sapiens
Source: Enrichr library LINCS L1000 Chem Pert Consensus Sigs
Set type: genes differentially expressed after treatment with a drug or compound
Resource: https://maayanlab.cloud/sigcom-lincs/#/Download

Up-regulated or higher (247):
EIF2S3 TBX3 DDX60 ISCU LAGE3 GSTM3 IFI27 FKBP11 PLEK2 ANXA10 INPP1 HLA-F CD52 IFT25 SCAND1 CDKN1A CLEC7A STUB1 QDPR BTG2 TNFAIP2 KLF5 IL1B GLS2 IRF9
CD83 LTB TAP1 LY6D TUBA4A LSM5 MCL1 LAMP3 IER3 IFI30 GADD45A NSG1 ADO KRT5 IFRD2 FXYD3 CES2 HSPA4L CXCL8 GALE BLCAP OXA1L LAMC2 LIMK2 LRP10
KRT6A DYRK3 DSP ATF3 CCND3 HLA-B CPE GCH1 HLX GJA1 DHRS1 DUSP5 CXADR PLK3 MUC5AC TP63 OAS2 CXCL10 PPL CHEK2 PSMB8 TKTL1 EPHA2 S100A2 PI3
OLFML2A GNAI1 DHRS7 SCO2 SERPINB4 XAF1 NMB GSTP1 PLAC8 OAS3 ALDH5A1 LIG1 FOSL2 IFI6 IFI35 NR4A2 G0S2 CSTA IL13RA2 ACOT9 STAT1 TNFRSF10B KRT17 GOLGA8H FAS
IFIT3 ABHD4 EGR1 AP1G2 LYPD3 SLC20A1 FDXR TRIAP1 KRT16 WDR45 EGR2 RARRES2 OAS1 CTSK RAMP1 ZNF266 IL1RN GPX2 LAMB3 BTG3 MX2 ANKRA2 OASL PDGFA CASP8
NFKBIA MDM2 CSAD ZDHHC11 HLA-C GSS RSAD2 SNAI2 DGKA SPRR1A KLF10 REC8 GAA BANK1 TNFAIP3 TRAPPC3 SERPINB5 RHOD SERPINI1 CXCL2 CALML3 SAT1 IL32 TOB1 TTC39A
RALGDS AKR7A2 HLA-G CHKB ECM1 HSPB8 PKP1 PARP12 TRIM29 PDLIM4 CDH1 PLGRKT TRIP6 CCNL2 GDF15 MICALL1 TRIM22 SIK1 CXCL14 GSDME ACTA2 ID1 AEN ZMAT3 SLC16A1
CRISPLD2 SESN1 CROT CYP4B1 USP18 ISG15 APOL2 IFI44L MSL1 SPRR1B ANXA4 ETS2 SFN IRF7 SPRR2B NCF2 ACSF2 HERC5 SGK1 DDB2 BAX RAP1GAP2 PLXNB2 PGF EPS8L2
ADIRF BIRC3 MYBPC1 NDUFB1 GPM6B CXCL13 IMPA1 FEZ1 PSMB9 RELB IFIT1 MX1 PPIF SDC4 EPPK1 PYCARD PMAIP1 KRT13 CHAC1 COQ8A COCH RPS27L TP53I3 PIDD1 TIGAR
KRT14 REG1A PCYOX1L FOSL1 SP110 PTGS2 SPATA20 DUSP14 BST2 TSPAN8 SLC35E3 LGALS3BP ZNF586 SEL1L3 LGALS4 IER5 IFI44 PHLDA3 FOSB ACKR3 COL7A1 MOAP1

Down-regulated or lower (247):
A2M, ACSL1, ACSL4, ACSM3, ADAM9, ADH1B, AGAP1, AGO2, AKR1C1, AKR1C2, ALCAM, ALDH1A1, ANKRD10, ANKRD27, ANXA1, APIP, APOD, ARHGDIB, ARID1A, ASCL1, ASPM, AURKA, AUTS2, AZGP1, BBOX1,
BIRC5, BUB1, C1QB, CALB1, CALB2, CALD1, CALR, CANX, CAV2, CCNA2, CCNB2, CDC20, CDC25B, CDC45, CDCA3, CDH2, CDK19, CDKN3, CEMIP, CENPE, CENPF, CENPU, CEP55, CHD7, CHI3L1,
CIT, CNN3, COL1A2, CP, CREB3L2, CRIM1, CRISP3, CUX1, CYP1B1, DAAM1, DAB2, DHCR7, DLGAP5, DPYD, DPYSL2, ECT2, EFEMP1, EFHD1, ELANE, ELF5, ELOVL6, EML4, ENPP2, EPCAM, EPHB2,
EPHX1, EPS8, FABP7, FAM171A1, FAM3C, FAP, FASN, FBXL7, FGF13, FN1, FNDC3B, FOLR1, FXYD5, GAB2, GABRP, GATA3, GLIPR1, GPNMB, GPR37, GPSM2, GRIA2, HBD, HMG20B, HMGB2, HMMR,
ID4, IGFBP1, IGFBP5, INSIG1, IRF2, IRX5, KDM3A, KHDRBS3, KIF14, KIF15, KIF20A, KIF23, KIF4A, KLK6, KPNA2, KRAS, KRT7, LAMA4, LBR, LCN2, LDB2, LHFPL2, LMAN1, LMNB2, LSS,
LTBP1, LTF, MBD2, MBNL1, MDFIC, ME1, MEIS2, MGLL, MGP, MKI67, MNAT1, MS4A3, MYCN, NCALD, NDC80, NEBL, NEK2, NF1, NFASC, NPY1R, NQO1, NR1H2, NR2F2, NRCAM, NRP1,
PAH, PBK, PBX1, PCOLCE2, PCSK1, PCYOX1, PDGFC, PDZRN3, PEG10, PHACTR2, PIMREG, PITX1, PLCB1, PLCB4, PLIN2, PLK1, PLOD2, PLPP3, PMP22, POSTN, PPARG, PRC1, PRG2, PRKAR2B, PRKCA,
PROM1, PSRC1, PTPRD, PXDN, RAP2A, RARRES1, RASA1, RBPMS, RHOBTB3, RNF24, S100P, SALL1, SAP30, SATB2, SCD, SCGB1D2, SCGB2A2, SCRG1, SERPINA1, SERPINA3, SF3A2, SFRP1, SINHCAF, SLC24A3, SLC39A8,
SLCO1B3, SLIT2, SNRPA, SORBS2, SOX11, SPC25, SPTBN1, SPTSSA, SQLE, ST3GAL6, ST6GAL1, STAG1, STK3, SYT1, TBL1X, TBL1XR1, TFPI, TGFBR2, TIMP3, TLN1, TMEM243, TNC, TNFRSF11B, TNNT1, TOP2A,
TOX3, TPBG, TPM4, TPX2, TRIB2, TRIM44, TRPS1, TSPAN12, TTK, TULP4, UBE2C, UBE2S, UGP2, UPF2, VLDLR, VTCN1, WT1, WWP1, WWTR1, YES1, YWHAZ, ZHX2

Set: Irinotecan
